Organism: Homo sapiens
Source: DSigDB
Evidence: expression signature from Connectivity Map microarrays

Down in HL60 cells (1):
CYP1B1

Up in MCF7 cells (12):
OASL ATF3 PMAIP1 DDIT3 TNFAIP3 RIGI EGR1 IRF9 DDIT4 SLC7A11 IFIT1 MAFF

Down in PC3 cells (1):
CYP1B1

Up in PC3 cells (3):
IFIT1, IFIT2, OASL

Compound: clorgiline
